Organism: Homo sapiens
Source: Enrichr library LINCS L1000 Chem Pert
Set type: genes differentially expressed after treatment with a drug or compound
Resource: https://clue.io/

Up-regulated or higher (70):
- THBS1 (thrombospondin 1)
- ABAT (4-aminobutyrate aminotransferase)
- CRYAB (crystallin alpha B)
- MX2 (MX dynamin like GTPase 2)
- KCNJ16 (potassium inwardly rectifying channel subfamily J member 16)
- SCRG1 (stimulator of chondrogenesis 1)
- DAZAP2 (DAZ associated protein 2)
- INPP4B (inositol polyphosphate-4-phosphatase type II B)
- HOXA5 (homeobox A5)
- SERPINE1 (serpin family E member 1)
- CALD1 (caldesmon 1)
- TMEM176A (transmembrane protein 176A)
- GSTM3 (glutathione S-transferase mu 3)
- SDC2 (syndecan 2)
- IFIT1 (interferon induced protein with tetratricopeptide repeats 1)
- TMEM176B (transmembrane protein 176B)
- ADD3 (adducin 3)
- SULT1A1 (sulfotransferase family 1A member 1)
- TLR4 (toll like receptor 4)
- CES1 (carboxylesterase 1)
- MARCKS (myristoylated alanine rich protein kinase C substrate)
- IRF9 (interferon regulatory factor 9)
- KCTD12 (potassium channel tetramerization domain containing 12)
- TNFAIP2 (TNF alpha induced protein 2)
- GADD45B (growth arrest and DNA damage inducible beta)
- NTRK2 (neurotrophic receptor tyrosine kinase 2)
- TMEM47 (transmembrane protein 47)
- HBB (hemoglobin subunit beta)
- SPARC (secreted protein acidic and cysteine rich)
- VAT1 (vesicle amine transport 1)
- NRIP1 (nuclear receptor interacting protein 1)
- C6orf62 (chromosome 6 open reading frame 62)
- GAPDH (glyceraldehyde-3-phosphate dehydrogenase)
- SATB1 (SATB homeobox 1)
- ZBTB20 (zinc finger and BTB domain containing 20)
- GATM (glycine amidinotransferase)
- RNASE1 (ribonuclease A family member 1, pancreatic)
- SPOCK2 (SPARC (osteonectin), cwcv and kazal like domains proteoglycan 2)
- MARCHF6 (membrane associated ring-CH-type finger 6)
- FBP1 (fructose-bisphosphatase 1)
- DAB2 (DAB adaptor protein 2)
- C5AR1 (complement C5a receptor 1)
- ID4 (inhibitor of DNA binding 4)
- TNFSF10 (TNF superfamily member 10)
- MSMB (microseminoprotein beta)
- OSBPL8 (oxysterol binding protein like 8)
- SLC2A10 (solute carrier family 2 member 10)
- GBP1 (guanylate binding protein 1)
- RSRP1 (arginine and serine rich protein 1)
- SCNN1A (sodium channel epithelial 1 subunit alpha)
- LPAR2 (lysophosphatidic acid receptor 2)
- NNMT (nicotinamide N-methyltransferase)
- AKR1C2 (aldo-keto reductase family 1 member C2)
- TCEAL9 (transcription elongation factor A like 9)
- OAS1 (2'-5'-oligoadenylate synthetase 1)
- IGFBP7 (insulin like growth factor binding protein 7)
- NFATC3 (nuclear factor of activated T cells 3)
- SERPINA3 (serpin family A member 3)
- ZBTB38 (zinc finger and BTB domain containing 38)
- IFI44L (interferon induced protein 44 like)
- CD24 (CD24 molecule)
- SRGN (serglycin)
- DDX3Y (DEAD-box helicase 3 Y-linked)
- NDRG1 (N-myc downstream regulated 1)
- PLEKHB1 (pleckstrin homology domain containing B1)
- NUPR1 (nuclear protein 1, transcriptional regulator)
- S100A2 (S100 calcium binding protein A2)
- AKR1C3 (aldo-keto reductase family 1 member C3)
- RNASE4 (ribonuclease A family member 4)
- NREP (neuronal regeneration related protein)

Down-regulated or lower (46):
SCGB1D2, FOSL1, G0S2, TMOD1, PRSS3, IARS2, EREG, ADRB2, TYRP1, DUSP4, CHST2, HGF, COCH, DEPTOR, MAN1A1, TFPI2, HERPUD1, SPINK5, GATA2, SPRED2, CA2, KLK11, SPRY1, EGR1, NT5E,
DUSP6, PHLDA1, SPRY2, ITGB5, RGS2, SFRP1, PTGS2, TLE1, ITM2A, SPRY4, CYTL1, TRIM2, S100A7, SCGB2A1, NIBAN1, IRS1, TMEM158, PHLDA2, DUSP5, MALL, STEAP1

Set: LJP005 A549 24H-PD-184352-0.12
